RB1 KD human GSE50532 sample 668
Homo sapiens, Enrichr library Gene Perturbations from GEO

Study: GSE50532
Set type: genes differentially expressed after knockdown, knockout, mutation or overexpression of the named gene
Resource: http://www.ncbi.nlm.nih.gov/geo/

Up-regulated or higher (337):
ADAMTSL3, ADGRL1, ADRB3, AHCTF1, AKAP9, ALMS1, ALOX5, ANKRD26, ANKRD26P1, ANO5, ARHGAP42, ARID4B, ARMC12, ARRDC3, ASH1L, ASPM, ATAD5, ATM, ATR, B3GNT5, BAHD1, BAZ1A, BAZ2B, BBS12, BDP1,
BLTP1, BOD1L1, BPIFA4P, BPIFB4, BPTF, BRCA2, BRD10, BTBD8, C16orf46, CA8, CACNA2D1, CARD18, CASP8AP2, CCDC110, CCDC88A, CCP110, CD109, CDC7, CDR1, CEACAM8, CENPE, CENPF, CEP152, CEP295, CEP350,
CHD1, CHD9, CHM, CHRM4, CIC, CLGN, CLOCK, CNTLN, COLGALT2, CPLANE1, CRYBG3, CST11, CTDSPL2, CXCL16, CYP27C1, CYP4Z2P, DIAPH2, DMXL1, DMXL2, DOCK11, DOCK7, DPP4, DSG2, DST, DYNC2H1,
ECT2, EEA1, EIF5B, ELFN1, ELOVL7, EPS8, ERAP2, F2R, FADS1, FADS2, FAM111B, FAM169A, FAM81A, FANCB, FBXO24, FEZ1, FEZF2, FGD6, FHIP1A, FKTN, FLJ16171, FLJ34521, FLJ38379, FLJ45950, FOXN3,
FRYL, GABRG2, GASK1B, GBA1LP, GCC2, GCNT4, GDF15, GLCCI1, GLI3, GOLGA4, GOLGB1, GPC3, GPR32, GRAMD1C, GRAP, GUCY1A2, H2AC11, H4C3, HAS2, HCG4, HIP1, HLTF, IDI2-AS1, IFT80, IL22RA1,
IL6ST, INS-IGF2, IQGAP1, IRAK1BP1, ITGB8, KIF14, KIF18A, KITLG, KLRC4-KLRK1, KMT2C, KMT2E, KNL1, KRABD2, KTN1, L3MBTL4, LACC1, LAMA4, LCA5, LIG4, LIN7A, LINC00216, LINC00917, LINC01521, LNPK, LOC100129395,
LOC100130331, LOC400590, LOC613206, LOC645195, LPA, LPL, LRRCC1, LRRK2, LRRN1, LSR, LTN1, LYST, LZTS1-AS1, MAF, MALAT1, MAP1B, MAP3K12, MARCHF8, MAST1, MBNL1, MBNL2, MIR2110, MIR30A, MIS18BP1, MNS1,
MRTFB, MS4A1, MUC1, MYO3A, MYO9A, N4BP2, NAALAD2, NCOR2, NEK7, NFAT5, NID1, NIPBL, NSRP1, ODF2L, OR11A1, OR1F2P, OR2M5, OR4D9, OR5F1, ORC3, OSBPL8, PCDHB16, PCM1, PDE5A, PDLIM1,
PDS5B, PER3, PGAP1, PHF3, PHIP, PIH1D2, PIK3C2A, PKN2, PLA2G4A, PLEKHG1, PLXNC1, POLK, PRADC1, PRKACB, PRR16, PWWP3B, QSER1, RAB27B, RAD50, RALGDS, RANBP17, RANBP2, RBMS3, RC3H2, RDH10,
RDM1, REV3L, RFX7, RICTOR, RIF1, RNU1-28P, RNU11, RNU5B-1, RNU5E-1, ROCK1, ROCK2, ROS1, RPPH1, RSF1, RTKN2, SAMD9, SCAF11, SCYL2, SECISBP2L, SENP6, SENP7, SEPTIN3, SERPINB5, SETX, SIRPA,
SKIC3, SLC27A2, SLC35F1, SLK, SMC2, SMC3, SNORA22, SNORA23, SNORA64, SNORA65, SNORD116-2, SNORD13, SNORD13P3, SNORD3D, SNX10, SPATA25, SPICE1, SREK1, STAG2, SYCP2, SYNE2, SYT14, SYT14P1, SYTL2, SYTL5,
TAS1R2, TAS2R31, TBC1D2, TBX22, TCF7L1, TEAD2, TET1, TET2, TEX9, TFF1, TGFA, TIGD4, TMEM51-AS1, TMF1, TMTC3, TOP2A, TOX, TOX3, TPR, TRIP11, TRPC1, TSPEAR-AS1, TTLL7, TUBB2A, TXNDC16,
UACA, USP34, USP37, USP53, UTRN, VGLL1, VGLL2, VPS13A, VPS13C, VTRNA1-3, WASHC3, XRN1, ZBED11, ZBTB39, ZBTB44, ZC2HC1A, ZC3H13, ZDBF2, ZDHHC15, ZEB1, ZFHX4, ZFYVE16, ZGRF1, ZNF221, ZNF28,
ZNF292, ZNF441, ZNF470, ZNF518A, ZNF594, ZNF638, ZNF654, ZNF721, ZNF83, ZNF845, ZNF846, ZNF847P

Down-regulated or lower (263):
ABHD10, ACTR6, ADAMTS1, ADAMTS16, ADAMTS6, ADAMTSL1, ADCY10P1, ADGRL4, ALG5, ANAPC10, ANAPC1P1, ANKRD13A, ARPC5L, ASB6, ATG101, ATP2A2, BCL2A1, BTN3A2, C4orf50, CATSPERH, CCBE1, CCDC28B, CCDC42, CCL20, CD177,
CD207, CD209, CD3D, CD5, CD69, CHCHD1, CLDND2, CNBD2, COPS5, COQ3, COX14, COX4I1, COX7A2, CRYGN, CST1, CTSO, CYTOR, DEFB103B, DPPA3P2, DYNLT1, EFNA1, EIF2B5, EIF4E2, ESM1, EXOSC7,
FAM177A1, FAM3C, FGF1, FGF5, FLJ44896, GABRR1, GABRR2, GAGE1, GAGE2E, GAS5, GEM, GEMIN6, GGCT, GGT6, GIPC1, GLRX, GNGT2, GPR119, GSG1, GSTO1, H3-5, HBEGF, HIKESHI, HMOX2, HPF1,
ICAM4, ID2, ID3, IFI27L1, ILF3-DT, ING2, IQCF1, ISG15, ISL1, ITK, ITPA, JAML, KCNQ4, KLHL33, KRABD4, KRT33B, KRT34, KRT6B, KRTAP2-3, KRTAP5-5, KRTAP5-6, LAMC2, LAMTOR3, LAMTOR4, LCE2C,
LILRA3, LINC00207, LINC00304, LINC01089, LINC01356, LINC02901, LOC100128775, LOC100129449, LOC100131541, LOC100131792, LOC100133299, LOC101928673, LOC494127, LPXN, LRRC37B, MACIR, MAD2L1, MAD2L1BP, MAPKAPK5-AS1, MB21D2, MCTS1, MED27, MIR181C, MIR218-2, MIR24-2,
MIR27A, MIR29A, MIR516B2, MOK, MRPL33, MRPS23, MRTO4, MSS51, MT1H, MT1M, NAA20, NDUFA1, NDUFB1, NDUFB6, NEFM, NKX2-6, NLRP10, NLRP3, NLRP8, OCIAD2, ODAPH, OLAH, OR2K2, OR51B5, OR52M1,
OR6P1, PAX8-AS1, PDCD1LG2, PGLYRP2, PIM3, PIPSL, PLD5, POLR2G, POLR3K, POTEF, PRSS40A, PRSS50, PSMB10, PSMB11, PSMB5, PVALB, RAD51, RB1, RBBP9, RGS4, RIDA, RNF138, RNF144B, ROCK1P1, RPL22L1,
RPL27, RPL39L, RPS18, RPSA2, RTP2, RWDD2A, S100A2, SCARNA11, SEC61G, SFPQ, SFT2D1, SFXN4, SIGLEC11, SIGLEC5, SILC1, SKIC8, SLC22A1, SLC35G3, SLCO1B3, SMCO4, SNHG12, SNORA24, SNORA61, SNORA62, SNORA69,
SNORA74A, SNORD109A, SNORD114-26, SNORD116-28, SNORD12C, SNORD24, SNORD25, SNORD27, SNORD38B, SNORD42A, SNORD43, SNORD44, SNORD49A, SNORD49B, SNORD50B, SNORD58B, SNORD73A, SNORD77, SNORD79, SNORD80, SNRPE, SPDYE3, SPINK4, SPON1, SRGN,
SSB, STEAP1, STX12, SUPT20HL2, SYT4, TAC4, TAS2R3, TERC, TIMM8A, TIMM8B, TIPE1, TLR6, TMEM154, TMEM191A, TMEM208, TMEM232, TMEM45A, TMSB15A, TNFAIP8, TNNC1, TOMM7, TPK1, TRPC4, TTLL9, TXNDC17,
UBL5, UQCC5, VN1R5, WDR3, XAGE-4, ZG16B, ZNF155, ZNF230, ZNF284, ZNF29P, ZNF503-AS2, ZNF566, ZNRF3-AS1
